Organism: Homo sapiens
Source: Harmonizome dataset LINCS L1000 CMAP Chemical Perturbation Consensus Signatures
Set type: small molecule perturbation
Association: gene-small molecule associations by differential expression of gene following small molecule perturbation
Measurement: gene expression by L1000 assay

Increased expression (245):
RPS24, TCERG1, ZZZ3, TNS3, SLC35E2B, PLS1, RTF1, SERBP1, LRRC8D, SMC4, CFLAR, MLH1, CALB1, BACE1, STIMATE, PSMD7, SMAD3, PHKB, RPL30, IRAK3, SERPINB10, AUTS2, EFCAB14, UBE2J1, PAWR,
CFL1, CDYL, OXSR1, MEIS1, FERMT1, PMAIP1, CPSF7, IBTK, MLLT3, DNAAF2, CCND1, EPB41L1, RPL39L, AVEN, BID, SENP6, SLC10A1, GPX2, DDX46, SFPQ, GSDME, EIF3J, FBXW11, MCFD2, IL15,
P2RY2, LIMK2, CDC42EP3, CYP2C19, VAV3, FGL1, RPL7, AFM, F9, CDC42BPB, MYRF, ARGLU1, CYP4B1, KHDRBS2, C5, ROCK1, FHOD3, SLCO1A2, FOXA2, GADD45A, AKR1C4, PKP4, APCS, MORF4L1, ADH7,
GGH, MCM4, FAIM, SLCO1B3, TRIM16, NCF2, WWC2, CSDE1, THOC7, FAM20B, CRHBP, CYP2C9, EIF4ENIF1, SMAD4, AICDA, KCNA3, NEDD4, COG4, PAFAH1B1, KCND3, GPSM2, RPL41, ATP10B, SNX7, TCEA1,
PODXL, GABRA5, ECPAS, PRC1, KAT6B, INTS3, HAO1, PRR16, WNT2B, SRSF4, LECT2, MAPK1IP1L, STAP2, SET, CMAHP, CSTF3, PRPF38B, EWSR1, RAF1, OVOL2, CHRM3, ALDH3A1, ZNHIT6, HIPK1, NEMF,
RPS7, GLS2, NRG1, SYNJ2, RPL23A, PRAMEF12, RPAP2, BICRAL, IL4R, DDX19A, MYO5C, EYA2, GAB2, HTR2A, SLC15A2, AK4, CES1, UBE2V2, MTREX, CCDC90B, PAXIP1, PTPN3, SUGP2, ATP5PB, ANP32B,
ATG3, ZFR, TYMS, UBE2E1, EFR3B, EREG, MYH4, SEC14L1, MACIR, DUSP7, BICC1, CYP4F2, EIF3M, UPK3B, SPIN1, ZIM2, CFHR2, TASL, OTUD4, CFHR4, NR1I3, TMCO6, PTGIS, ZNF146, LUC7L2,
FUT8, EBAG9, BRD7, MAML1, RPS17, DICER1, DAB1, GBE1, UBXN2B, FADD, UBR5, INTS8, BUB1B, EIF1AY, SPDL1, KCNJ2, SLC22A3, ATRNL1, ARHGEF10L, AP1M2, CYP4F3, ATP10A, KCNK5, MYC, CDH8,
MGAT2, RAD23A, REEP5, RPL39, BAAT, RREB1, CYFIP1, EHBP1, ALCAM, SIPA1L1, OR2H1, HINT1, DMXL2, RASSF2, EIF3E, CLDN1, RTRAF, TNFRSF17, CNOT6, USP7, RPL27A, AGGF1, RPL5, MEST, H6PD,
KTN1, KDM3B, AZF1, RBM47, UQCRB, UGT2B15, KRIT1, GRHL2, RPS18, NSA2, FCHO1, DRD1, CEP170B, ATXN10, HDAC9, ABCE1, FANCL, FNBP1, SS18, ANXA3

Decreased expression (184):
CITED1, CTNS, FBXL15, RNFT2, CNPPD1, CLSTN3, CPE, ATXN2L, CHUK, TRPM8, SFRP5, COQ7, CAMK1, CRY1, KAZALD1, MICALL2, SLC7A10, APOE, RAP1GAP, MGP, CTSW, SCAF4, BIN3, IRX4, DNAJC4,
MAGEB2, NCAPH, LAMA1, TMEM255A, STK39, ORMDL2, CCDC92, DEXI, TM7SF2, CCNJ, RAMP3, SLC16A6, PITPNC1, BCL7A, GSTT1, CRTAC1, YIPF1, IFI6, H2AC13, EYA4, MAPK3, LOC283683, MSX1, FYN, LYPLA2,
RALY, KAZN, ACSM1, TTC38, DLX2, RNF41, IP6K2, LCMT1, TNMD, ARHGEF4, CD160, GPC3, CXCL14, ST3GAL4, PAX3, PODXL2, SOX11, PRKCZ, RBMXL2, STARD3, CPED1, OSTM1, PIGT, SNTA1, APOBEC1,
SPHK1, BTD, HLA-F, NOSIP, CERS4, SNRNP25, GCK, RETREG1, H2AC25, FADS3, ANGPTL4, TMEM51, ZNF771, BCAP31, ECHS1, TMEM127, DHRS2, HAGH, CCDC70, SIM1, COL9A1, NDUFA9, SLC38A7, CD247, FZD9,
LCN1, CYB561D2, ABHD17A, NFKBIA, IGSF1, CD7, KLRF1, NOD1, CT55, PIGB, ATP6V0E2, ATP6V1F, CLEC3B, SH3BGRL3, PARP12, SLF2, BBLN, ASB6, RASSF1, CDK5, ZNHIT1, GPR68, CSRP2, MATN4, DHTKD1,
SPRING1, AKR7A3, ZNF385D, BMP2, HSF2, RND1, CDHR2, MUL1, SERPINA3, SULT1C2, SEMA6C, TIAM1, AP5Z1, EIF4A1, TXLNG, MUC3A, B3GALT5, PSMC3IP, SPINK4, NEUROG3, NDUFB8, CRAT, TAC1, ZMAT5, POU3F1,
PCDHA10, ADRA2A, GCAT, PPP4C, CDKAL1, SPAM1, ENDOG, ASAH1, GZMM, NME3, RABAC1, COX15, SLC67A2, ZNF362, RNASE1, ATOH1, GPS1, TXNRD3, MCOLN3, GDF11, PIERCE1, CDK19, PRSS50, IFT52, CAMTA1,
NLGN3, TMEM208, REEP2, SLC6A8, MAGT1, EIF5A2, LAMC3, SCIN, PEX5

Gene list: BRD-A73590800
